Fostamatinib (disodium hexahydrate)_SNU-423
Homo sapiens, Harmonizome dataset Tahoe Therapeutics Tahoe 100M Perturbation Atlas

Fostamatinib (disodium hexahydrate) perturbation in SNU-423 cell line (Tahoe Therapeutics)

Set type: drug perturbation
Association: gene-drug perturbation associations by differential expression of gene following drug perturbation
Measurement: gene expression by RNA-seq

Increased expression (100):
GBE1, IQCJ-SCHIP1, PDE10A, NPM1, KCNMA1, HSP90AB1, HDAC9, TRIO, AGAP1, AKAP12, VCAN, HSP90B1, GRIN2A, MAGI2, ZSWIM6, RPS2, GPC6, RAD51B, HMGA2, ZHX2, SMYD3, CDK19, PRELID2, RPS12, VIM,
ZBTB20, FNIP1, RBMS3, ENO1, ERRFI1, LRRFIP1, FRMD4A, AKT3, FLOT1, ATXN1, HNRNPU, TNS3, DIAPH2, AFF3, SDK1, SET, IGFBP3, MYOF, ARFGEF3, UACA, CDH13, DST, FAM20C, KYNU, DNAJC5,
ASPH, RBFOX1, HERC4, PSD3, FRMPD4, ATM, RND3, PLIN2, TMEM132D, MMP12, MBD5, ZCCHC7, ANKS1B, INTS6, AUTS2, SLC41A2, HSP90AA1, LDHA, EPHA6, GOLGB1, PHF3, FBXL7, EHBP1, MORF4L2, ITGA2,
NAP1L1, SLC35F5, PLOD2, ARRDC3, SSR1, NOTCH2, KAT6B, SUPT3H, ZNF638, BACE2, FBXO32, SERINC1, STC1, CEP112, RPL3, CRYBG3, PRKCE, CDK13, NR3C1, EGFR, CANX, PTPN1, TPM1, KDM4C, RALGAPA2

Decreased expression (100):
GAPDH, SPARC, FN1, HLA-B, FTL, TPT1, UGCG, ADM, IER3, ERO1A, ELL2, EEF2, MARCKS, SOD2, FTH1, TSC22D2, ICAM1, PABPC1, TAPBP, RTN4, CCNL1, WDR45B, BICC1, EIF4A1, FLNA,
TMSB10, BASP1, TUBB, RICTOR, POLR2A, ANXA2, NUCKS1, RPS24, OGA, ACTG1, TMEM41B, UBC, ARPC2, MT2A, MSN, WSB1, ATP13A3, ITGB1, PTPN12, COL1A1, SPTBN1, SCD, FLNB, TMEM123, RPLP0,
KDM3A, RBCK1, NT5C2, RHOA, ERBIN, EGR1, WTAP, ZNF207, LOC112694756, AFF4, NCOA7, P4HA2, HLA-E, EIF2S3, JMJD1C, SPAG9, RYBP, CD99, RBMX, EXT1, H3-3B, ZNFX1, RPS23, NDRG1, GNA13,
RPS13, PSMA7, LAMP2, PAWR, NPEPPS, RPL35A, RACK1, RBPJ, VCL, MAP4, UBE2H, PHIP, ARF4, RPL27A, CTSD, PFN1, EPS8, JUN, PHLDB2, RLF, NFAT5, ZNF292, TAX1BP1, RPS11, RHEB
